Organism: Mus musculus
Source: Enrichr library RNAseq Automatic GEO Signatures Mouse
Set type: genes differentially expressed between conditions of a GEO RNA-seq study

Up-regulated or higher (250):
Gdf10, Plscr1, Ctss, Chil3, Plek, Sprr2a2, Tgfb1, Rgs13, Arhgap4, Acsm3, Lgals3, Mup11, Gfi1b, St3gal4, Gm10401, Olr1, Ccnj, Gadd45a, Coxfa4l3, Tap2, Trpm5, Golim4, Col9a3, Fyb1, Cdhr2,
Hck, Shisa6, Pcdh1, Cldn2, Ceacam2, Abo, Zfp704, Tspan14, Nuak1, Prss35, Adra2a, Klf10, Cebpb, Wtip, Cysltr2, Slc16a3, Vtcn1, Rbp1, Clec4e, Alb, Ggta1, Pou2f3, Fgd3, Prdm11, Rac2,
Gpr55, Sprr2a1, Art4, Pik3cg, Il1r1, Tbx20, Pdlim1, Aldh1a3, Bpifb1, Mctp1, Lpcat2, Igsf23, Mup10, Pmm1, Spib, Pcolce2, Lrp5, Rassf6, Sh2d6, Csf2rb2, Plekhs1, Btbd19, Ehf, Ano1, Ephb2,
Sh2d4b, Tmem213, Serpinb1a, Naip1, Prex1, Csf2rb, Ckap4, Spink1, Plcd3, Slc7a11, Fstl4, Sh3bgrl3, Onecut2, Gkn3, Nfe2l3, Nkain1, Pla2g4c, Ptprc, Tlr3, Gm44715, Egln3, Ltc4s, Hs3st1, Mup15, Lama5,
Onecut3, Gsdmcl2, Cxcr4, Pde7a, Atp6v0d2, Tnfrsf1a, Ly6g6f, Alox5, Alox5ap, Marcksl1, Bmx, Gdpd3, Bhlhe40, Hif1a, Kcnk1, Gng13, Bpifb5, Litaf, Ildr1, Irag2, A330044P14RIK, Vav1, Parp9, Teddm3, Gm6522,
Nebl, Me1, Mup6, Sprr2a3, H2-D1, Atp10b, Clec7a, Spink4, Matk, Efnb2, Kirrel3, Krt18, Ifngr2, Plcb2, Nfatc2, Ly6m, Parp14, Epcam, Irs1, Ear2, Il17rb, Pstpip2, Fam117b, Dclk1, Dtx3l,
Rhbdf2, Tnfrsf23, Bcl3, Asz1, Mcub, Tff2, Gm11545, Itprid1, H2-M2, Inpp5d, Ccl6, Pou2af2, Hmx2, Tmem92, Emb, Chat, Gfpt1, Qsox1, Nek6, Igfbp3, Siglecf, Itln1, Kctd12, Wdr72, Lratd1,
Fgd6, Tspan6, Cfap69, Col6a5, Krt7, Lgmn, Pla2g4a, Ceacam1, Aspa, Bfsp1, Adamtsl2, Gm42927, Tcirg1, Hivep3, Sh3kbp1, Prss53, Fam221a, Rnf19b, Strip2, AU021092, Gm10384, Prr18, Parp3, Dpp7, Muc3a,
Cftr, Mpzl1, Cidea, C2cd4c, Hpgds, Gpx2, Fam3c, Dmbt1, Mcoln2, Iffo2, Socs1, Tap1, Acsl4, Kif21b, Cd300lf, Pik3r5, Chn2, Fhl2, Ttc9, Glipr2, Cd44, Upp1, Kcne3, Pigr, Sirpa,
Epop, Glis3, Anxa2, Vil1, Fmnl2, Arhgdib, Abcc8, Clca1, Cyp4f40, Bok, Cd68, Slc7a7, Tcaf2, Sh2d7, Clrn3, Zc3h12a, Kcnn4, Gsdmc4, Muc4, Atp6v0a4, Ubash3b, Kctd14, Plaur, Pgm2l1, Eci3

Down-regulated or lower (250):
2200002J24Rik, 4833439L19Rik, Grp, Abhd10, Acacb, Acadsb, Aco2, Afg1l, Amh, Ank2, Aplp1, Apoo, Arhgap22, Arhgdig, Asns, Atcay, Atp5mc1, Auh, Bag2, Bcat2, Bmerb1, Bmyc, Brms1l, Camk2b, Cartpt,
Ccdc32, Ccdc91, Cd320, Cdkl1, Cfap46, Chchd7, Chrna3, Ckb, Clic6, Clpb, Clvs1, Cnn3, Cobll1, Coq7, Cox17, Cox7a1, Crat, Crmp1, Ctnna2, D3Ertd751e, Ddo, Def8, Degs1, Dhrs11, Dlat,
Dmbx1, Dnaaf9, Dnajc15, Dtnbp1, Edem2, Egf, Ehd1, Eif3c, Elavl2, Elavl4, Elovl1, Erlec1, Ero1b, Esrrb, Fabp12, Fam107a, Fam163a, Fgf15, Fhod3, Frs3, Fundc1, Fxyd7, Gdap1, Gga2, Glod5,
Glt28d2, Gm20683, Gmnn, Gmpr, Gstm5, H3c14, Haghl, Hdac9, Hecw2, Hpcal4, Hsbp1l1, Hsd17b10, Hspb6, Htr3a, Idh2, Idh3a, Idh3g, Ift70b, Iftap, Immt, Iqsec3, Isyna1, Kcne2, Kcnj13, Kcnq2,
Kcnq5, Kdm1b, Kif21a, Kifc3, Lcmt1, Lct, Ldhb, Lix1, Lonrf1, Lrp11, Lsamp, Lsm14b, Lyrm9, Mab21l1, Map7d2, Mapk10, Mapk8ip2, Mccc1, Mcrip2, Mdh2, Me3, Mecr, Mgat2, Mrps23, Msrb2,
Mt3, Myo3b, Nabp1, Nacc2, Ndufa10, Ndufa8, Ndufs1, Nefh, Neurl1b, Nipsnap2, Nos1, Npw, Npy, Nrbp2, Nrsn1, Nsg2, Obp2a, Oxct1, Pacsin2, Pard6a, Pcca, Pcdhac2, Pdha1, Pdhx, Peli2,
Perm1, Pfkm, Pgap4, Phospho1, Plcl1, Pln, Rbp7, Ppm1e, Ppp2r2c, Ppp3cc, Prdx5, Prickle4, Prph, Prps2, Prrg2, Pstk, Pthlh, Qsox2, Rab3a, Rab3ip, Rab5b, Raf1, Rasgrp3, Rbfox1, Rcan1,
Retreg1, Rgs11, Rit2, Rnf149, Rnf208, Rph3al, Rtn1, Rufy4, Rundc3a, S1pr5, Cd36, Scn2b, Scn9a, Scoc, Sdr9c7, Septin6, Aig1, Sgpp1, Slc10a4, Slc16a5, Slc18a3, Slc25a3, Slc25a34, Slc25a4, Slc35f1,
Slc3a2, Slc4a2, Slc6a15, Slc7a14, Slco3a1, Sms, Snap25, Snap91, Sncg, Snhg11, Snrpn, Snx6, Snx9, Sorbs1, Sphkap, Spry3, St8sia5, Stmn3, Sycn, Syn1, Syngr3, Syp, Syt11, Syt6, Syt7,
Tac1, Tasp1, Tcta, Tdrkh, Tektip1, Tfdp2, Tmem161b, Tmem179, Tmem242, Tmem86a, Tmem97, Tmprss5, Tmx2, Tnni3, Trp53inp2, Tspyl4, Ttc7, Tubb3, Uchl1, Usp46, Vip, Vldlr, Ybx2, Ykt6, Zfp961

Gene set: Characterization Ulcerated Intact Stomach GSE76565 1
Study: GSE76565
